# CPC006 OV7 6H-mln2238-10.0

Organism: Homo sapiens
Source: Enrichr library LINCS L1000 Chem Pert
Set type: genes differentially expressed after treatment with a drug or compound
Resource: https://clue.io/

Up-regulated or higher (81):
ABCA2, ADH5, AGRN, ANKRA2, APEH, ARFIP2, ARID1A, ARL2BP, ASRGL1, ATP6V0A1, ATXN10, BCAT2, BSPRY, C5, CCDC25, CCL25, CEACAM5, CLDN7, CLN3, COPS8, CORO1A, CRB1, CTRB2, CXCR1, CYB561,
DDB2, DENND2D, DICER1, DR1, DTNA, DYNC2LI1, EML3, FAM234B, FAM53B, GFAP, GLRA3, GRK4, HADHA, HAVCR1, HERC6, HSP90B1, HSPG2, HSPH1, HTR3A, HUNK, HUS1, IDH3A, IGHM, IL6ST, ITGB1,
ITGB5, KLRC3, KRT31, MAP2K2, MELK, MYOZ1, NOS3, NPM1, NPM3, NREP, NTRK2, P2RY14, P2RY2, PHGDH, PKIG, PMS2P5, PREPL, PTK2B, RBCK1, RBM15B, RITA1, SASH3, SLC27A3, SMYD3, TAF4,
TAOK2, TLL2, UBE2C, UBE3B, UBQLN2, ZNF586

Down-regulated or lower (90):
- AAMDC (adipogenesis associated Mth938 domain containing)
- ABCA6 (ATP binding cassette subfamily A member 6)
- ABI2 (abl interactor 2)
- ADAM17 (ADAM metallopeptidase domain 17)
- ADAMTS6 (ADAM metallopeptidase with thrombospondin type 1 motif 6)
- ADAP2 (ArfGAP with dual PH domains 2)
- ADM (adrenomedullin)
- ADO (2-aminoethanethiol dioxygenase)
- AICDA (activation induced cytidine deaminase)
- ALAS1 (5'-aminolevulinate synthase 1)
- ALX3 (ALX homeobox 3)
- ANKRD46 (ankyrin repeat domain 46)
- AP1M2 (adaptor related protein complex 1 subunit mu 2)
- APOBR (apolipoprotein B receptor)
- APOC4 (apolipoprotein C4)
- ARHGAP33 (Rho GTPase activating protein 33)
- ARL3 (ARF like GTPase 3)
- ARTN (artemin)
- ASB9 (ankyrin repeat and SOCS box containing 9)
- ASGR2 (asialoglycoprotein receptor 2)
- ASMT (acetylserotonin O-methyltransferase)
- ATF5 (activating transcription factor 5)
- ATG9A (autophagy related 9A)
- ATXN2L (ataxin 2 like)
- BAD (BCL2 associated agonist of cell death)
- BEND5 (BEN domain containing 5)
- BHLHE40 (basic helix-loop-helix family member e40)
- BIN1 (bridging integrator 1)
- BLCAP (BLCAP apoptosis inducing factor)
- BRCA2 (BRCA2 DNA repair associated)
- BRD4 (bromodomain containing 4)
- C2 (complement C2)
- CA4 (carbonic anhydrase 4)
- CASP6 (caspase 6)
- CCHCR1 (coiled-coil alpha-helical rod protein 1)
- CCL11 (C-C motif chemokine ligand 11)
- CCL5 (C-C motif chemokine ligand 5)
- CD209 (CD209 molecule)
- CD6 (CD6 molecule)
- CD84 (CD84 molecule)
- CDH2 (cadherin 2)
- CDK12 (cyclin dependent kinase 12)
- CEBPE (CCAAT enhancer binding protein epsilon)
- CENPE (centromere protein E)
- COPS3 (COP9 signalosome subunit 3)
- COPZ1 (coat protein complex I subunit zeta 1)
- CPNE6 (copine 6)
- CREB3L1 (cAMP responsive element binding protein 3 like 1)
- CSNK2A1 (casein kinase 2 alpha 1)
- CTAG2 (cancer/testis antigen 2)
- DAXX (death domain associated protein)
- DCT (dopachrome tautomerase)
- DDAH1 (dimethylarginine dimethylaminohydrolase 1)
- DHRS12 (dehydrogenase/reductase 12)
- DUSP22 (dual specificity phosphatase 22)
- EFNA4 (ephrin A4)
- EIF3M (eukaryotic translation initiation factor 3 subunit M)
- EPHB1 (EPH receptor B1)
- ERG (ETS transcription factor ERG)
- FOXI1 (forkhead box I1)
- FPGS (folylpolyglutamate synthase)
- H4C4 (H4 clustered histone 4)
- HBB (hemoglobin subunit beta)
- HCN2 (hyperpolarization activated cyclic nucleotide gated potassium and sodium channel 2)
- HDAC6 (histone deacetylase 6)
- HFE (homeostatic iron regulator)
- HLA-DMA (major histocompatibility complex, class II, DM alpha)
- IKBKE (inhibitor of nuclear factor kappa B kinase subunit epsilon)
- KCNK15 (potassium two pore domain channel subfamily K member 15)
- LAMP5 (lysosome associated membrane protein 5)
- LINC01565 (long independently transcribed non-coding RNA 1565)
- LSR (lipolysis stimulated lipoprotein receptor)
- MIR9-1HG (MIR9-1 host gene)
- PHKG2 (phosphorylase kinase catalytic subunit gamma 2)
- POP4 (POP4 ribonuclease P/MRP subunit)
- PPFIBP2 (PPFIB scaffold protein 2)
- PPP2R5A (protein phosphatase 2 regulatory subunit B'alpha)
- PRPF4 (pre-mRNA splicing tri-snRNP complex factor PRPF4)
- PSME2 (proteasome activator subunit 2)
- RAB27A (RAB27A, member RAS oncogene family)
- RBM6 (RNA binding motif protein 6)
- RUVBL1 (RuvB like AAA ATPase 1)
- TGM1 (transglutaminase 1)
- TGM2 (transglutaminase 2)
- WHRN (whirlin)
- ZNF148 (zinc finger protein 148)
- ZNF821 (zinc finger protein 821)
- ZNF83 (zinc finger protein 83)
- ZNF862 (zinc finger protein 862)
- ZNF91 (zinc finger protein 91)
